Organism: Homo sapiens
Source: Harmonizome dataset LINCS L1000 CMAP CRISPR Knockout Consensus Signatures
Set type: gene perturbation
Association: gene-gene associations by differential expression of gene A following perturbation of gene B
Measurement: gene expression by L1000 assay

Increased expression (250):
CXCL12, DCXR, OLFM4, FGFR3, HTRA1, FABP1, TMT1A, SDC1, BIRC5, PCK1, TIMM22, CLCA1, CXCL14, GJA1, AOC1, RPA3, IDH2, PLK1, IGFBP2, ADIRF, CCNF, JCHAIN, BRCA1, PITX3, TECR,
SLC3A1, SNCA, ICAM2, ACAT2, THBS1, ECI2, TMEM38B, LEFTY1, LSM2, IFRD2, FST, BAMBI, CDC20, DNASE1L3, TXNDC9, EIF5A, PLPBP, IGFBP5, CRELD2, PDGFRA, VCAM1, POLE2, FGFR4, AGTR1, FCGBP,
AKR7A2, PCSK1N, GBA3, KRT20, LRRC17, SELENOW, GINS1, GSTM3, DPEP1, ADD3, PAFAH1B3, PLN, CEBPD, ANPEP, ERLIN2, PRKAR2B, SPINK4, LAGE3, WDR7, DIPK1A, HADHA, MUC2, SRGN, TMEM158, HBD,
HMGCR, HSD11B2, FXYD2, UQCRC1, BBOX1, SORBS3, CA12, H1-10, SIVA1, CDCA4, EAF2, SURF1, DCUN1D4, AREG, C1QBP, CRYM, EIF4EBP1, TMEM160, TSPAN7, NNMT, GMDS, REG1B, DAXX, GATD3, IMPDH2,
ASH2L, CD320, PRG2, DIRAS3, ACAA2, CENPX, CLC, ALCAM, RUVBL1, SKIC8, POLR2I, MMP9, ALDOB, DHCR24, COA3, DEFA4, LGALS4, LCP1, GPX2, DEFA6, ARPC4, UROS, HMGB3, GINS2, PADI2,
RPS4Y1, SNRNP25, SLC26A3, NOTCH1, ZNF329, SLC37A4, SLC17A3, NOX1, MT1E, CHEK2, CDH1, SCAND1, RUVBL2, RCN2, VAV3, AMD1, GSTO1, B3GNT1, DOK5, ISYNA1, NEDD9, ALDOA, LXN, DLEU1, CRIP2,
CD38, ERI2, MLF1, RGS1, POLD2, LST1, TSNAX, DCTPP1, LYRM4, UFSP2, SRM, SAMSN1, CFI, PIMREG, LBR, NXT1, GLDC, CCNA2, KIF4A, PPP3CB, RNASEH2A, GPA33, PPP2R3C, DLGAP5, NDUFB5,
RWDD2B, GALNT1, ASB13, TSPO, PLAT, TPGS2, ZDHHC4, FASN, PRPF4, ATRAID, ISOC2, GAS1, C1orf54, HSD17B8, RGS4, CREBL2, NDUFB11, NDUFA7, SRPX, S100A8, SLC25A15, LRRC19, TMEM50B, ZC3H4, UBE2C,
FAM162A, TMEM14B, CYP4F3, LTF, GPER1, PBLD, UGT2B17, ID1, SLC5A6, ATP5F1D, DEFA5, NANOG, STOM, NPY1R, AGPAT1, CDKN1B, ALPL, ADI1, CLIC5, ZG16, TYRP1, NT5DC2, SIRT5, ECHS1, CBR3,
ELOVL6, SLC2A4RG, AP2S1, IFT46, RPS5, JAG2, CEACAM7, OIP5, LSM4, COPS4, PSMB3, GLB1, PRKACB, HPF1, JADE2, AK4, HMBS, ARL3, SEH1L, FKBP1B, CAMP, SV2A, RAD51, AHCY, UGT2B15

Decreased expression (250):
IFI27, IFI44L, MX1, ISG15, IFIT1, TENT5A, FN1, HSPA1A, IFI44, COL15A1, YBX3, HMOX1, CDKN1A, XIC, CD55, DUSP10, TNFSF10, HSPB8, EGFL6, CXCL8, ERBB3, HSPA6, IGF2R, STAT6, OAS1,
OAS3, GOLGA8A, GNAS, DNAJB2, EGR2, RELB, S100A11, TGM2, NPC1, IGF2BP3, ASNS, SERPINB2, BST2, RBMS1, GAB2, MYC, EPB41L3, NIT1, IRS2, TGFBI, TACSTD2, SAMD9, ANXA3, XAF1, NBPF10,
RSRC2, CXCL10, LYST, IFI6, COL4A5, PKD1P1, NEAT1, SOX4, LGALS3BP, S100A10, ARHGEF3, EGR1, HERC6, JAK1, IFI16, SPATS2L, ANO1, HLA-B, SSX1, NELL2, ADGRG2, TARS1, PLK2, OAS2, CST1,
MAN2A1, KRT7, NPIPA1, IRF9, COPA, FNBP1, PPP4R3A, JMJD1C, MXRA5, LGALS8, SHTN1, TIPARP, TCTA, CD99, RHOBTB3, PEG10, EIF4G1, ZBTB35, CSAD, ASAP1, CXCR4, G0S2, TRIM22, MYO10, IFIT3,
AKAP8, PSMB8, AKAP17A, SLC7A11, PMAIP1, MLLT11, NCF2, IL32, ZNF281, COG7, NFATC3, MCM2, CTSL, SSBP2, DOCK9, KLF6, TYMP, DUSP4, PTER, SMARCC2, HOMER2, HLA-F, NIBAN1, TRIB3, EZR,
GSN, TNFAIP2, IQGAP1, CD14, IRF7, ETS1, TNFRSF10B, LRRFIP1, VLDLR, PARP12, GLRX, USP18, SERTAD2, FHL2, UBE2H, PNN, DUSP5, PARP8, ITPR1, MKNK1, TAOK3, DMXL2, LEF1, FMOD, NIPBL,
STAT1, TTN, DDIT3, IFIH1, NFKBIA, BRD4, SERPINA5, ADO, CES1, ZDHHC11, PAN2, ATF3, CPD, CCN3, LAMB3, TIMP1, TRIB1, CFD, ZKSCAN1, PELO, KHNYN, APLP2, SDCBP, ALDH7A1, RBPJ,
MYRF, DKK2, ANXA5, PFKP, ADAM10, BAG3, RBM47, PTPRM, RAB9A, STK26, APOD, H2BC12, GOLGB1, ZC3H11A, HLA-C, COL1A1, GABARAPL1, PARP4, ESF1, GALNT7, PRSS23, PGGHG, LRP4, PILRB, KDM6A,
RSRP1, COPB2, HSPA9, BAG2, NNT, TNFAIP3, KRT17, HERC5, CCDC88A, MYOF, MMP2, PLAAT3, PRNP, AHNAK, STXBP2, F13A1, DDX60, FNDC3B, TRIO, AMDHD2, PCBD1, STX16, KLK11, AIM2, ABCG1,
WASHC5, HTATIP2, PNISR, RIGI, RAB7A, TIGAR, MSX1, FNBP4, KIF5B, TAP1, RSAD2, MIR22HG, FRS2, OFD1, BHLHE40, SYCP2, HSPA4L, SENP6, SMARCA1, CHST11, ID2, CCR7, KTN1, ACTA1, PPP1R15A

Set: CEP170
centrosomal protein 170kDa. The product of this gene is a component of the centrosome, a non-membraneous organelle that functions as the major microtubule-organizing center in animal cells. During interphase, the encoded protein localizes to the sub-distal appendages of mature centrioles, which are microtubule-based structures thought to help organize centrosomes. During mitosis, the protein associates with spindle microtubules near the centrosomes. The protein interacts with and is phosphorylated by polo-like kinase 1, and functions in maintaining microtubule organization and cell morphology. The human genome contains a putative transcribed pseudogene. Several alternatively spliced transcript variants of this gene have been found, but the full-length nature of some of these variants has not been determined. [provided by RefSeq, Jul 2008] (NCBI Entrez Gene Database, 9859)
Link: https://ncbi.nlm.nih.gov/gene/9859
